# Temuterkib_NCI-H23

Organism: Homo sapiens
Source: Harmonizome dataset Tahoe Therapeutics Tahoe 100M Perturbation Atlas
Set type: drug perturbation
Association: gene-drug perturbation associations by differential expression of gene following drug perturbation
Measurement: gene expression by RNA-seq

Temuterkib perturbation in NCI-H23 cell line (Tahoe Therapeutics)

Increased expression (100):
- AKAP12 (A-kinase anchoring protein 12)
- GRAMD1B (GRAM domain containing 1B)
- HSP90AB1 (heat shock protein 90 alpha family class B member 1)
- HNRNPA2B1 (heterogeneous nuclear ribonucleoprotein A2/B1)
- TXNRD1 (thioredoxin reductase 1)
- YBX3 (Y-box binding protein 3)
- TPM3 (tropomyosin 3)
- ERRFI1 (ERBB receptor feedback inhibitor 1)
- THSD4 (thrombospondin type 1 domain containing 4)
- PRKDC (protein kinase, DNA-activated, catalytic subunit)
- MCL1 (MCL1 apoptosis regulator, BCL2 family member)
- HSPA8 (heat shock protein family A (Hsp70) member 8)
- LDHA (lactate dehydrogenase A)
- EEF2 (eukaryotic translation elongation factor 2)
- RRM2 (ribonucleotide reductase regulatory subunit M2)
- HNRNPA1 (heterogeneous nuclear ribonucleoprotein A1)
- DNAJC5 (DnaJ heat shock protein family (Hsp40) member C5)
- MYH9 (myosin heavy chain 9)
- EXT1 (exostosin glycosyltransferase 1)
- IGF1R (insulin like growth factor 1 receptor)
- KPNA4 (karyopherin subunit alpha 4)
- SYNE2 (spectrin repeat containing nuclear envelope protein 2)
- PDE4D (phosphodiesterase 4D)
- ELL2 (elongation factor for RNA polymerase II 2)
- PPP6R3 (protein phosphatase 6 regulatory subunit 3)
- ITGB1 (integrin subunit beta 1)
- DDX5 (DEAD-box helicase 5)
- HIVEP2 (HIVEP zinc finger 2)
- DOCK5 (dedicator of cytokinesis 5)
- YWHAE (tyrosine 3-monooxygenase/tryptophan 5-monooxygenase activation protein epsilon)
- VCP (valosin containing protein)
- NPM1 (nucleophosmin 1)
- HSP90AA1 (heat shock protein 90 alpha family class A member 1)
- SEMA3C (semaphorin 3C)
- CSGALNACT1 (chondroitin sulfate N-acetylgalactosaminyltransferase 1)
- HERC4 (HECT and RLD domain containing E3 ubiquitin protein ligase 4)
- STAT1 (signal transducer and activator of transcription 1)
- KRT18 (keratin 18)
- ENO1 (enolase 1)
- TRIO (trio Rho guanine nucleotide exchange factor)
- EIF4G3 (eukaryotic translation initiation factor 4 gamma 3)
- RIMS2 (regulating synaptic membrane exocytosis 2)
- EFNA5 (ephrin A5)
- CALM2 (calmodulin 2)
- EIF4G2 (eukaryotic translation initiation factor 4 gamma 2)
- PDE10A (phosphodiesterase 10A)
- DNAJA1 (DnaJ heat shock protein family (Hsp40) member A1)
- MACF1 (microtubule actin crosslinking factor 1)
- OSMR (oncostatin M receptor)
- HSPD1 (heat shock protein family D (Hsp60) member 1)
- EEF1A1 (eukaryotic translation elongation factor 1 alpha 1)
- WWOX (WW domain containing oxidoreductase)
- YWHAZ (tyrosine 3-monooxygenase/tryptophan 5-monooxygenase activation protein zeta)
- SPTBN1 (spectrin beta, non-erythrocytic 1)
- FOS (Fos proto-oncogene, AP-1 transcription factor subunit)
- PDLIM5 (PDZ and LIM domain 5)
- DST (dystonin)
- DSPP (dentin sialophosphoprotein)
- VMP1 (vacuole membrane protein 1)
- MYL6 (myosin light chain 6)
- YAP1 (Yes1 associated transcriptional regulator)
- VCL (vinculin)
- UBR4 (ubiquitin protein ligase E3 component n-recognin 4)
- EIF3A (eukaryotic translation initiation factor 3 subunit A)
- AHNAK (AHNAK nucleoprotein)
- DYNC1H1 (dynein cytoplasmic 1 heavy chain 1)
- SNRNP200 (small nuclear ribonucleoprotein U5 subunit 200)
- HNRNPA3 (heterogeneous nuclear ribonucleoprotein A3)
- ASPH (aspartate beta-hydroxylase)
- DCBLD2 (discoidin, CUB and LCCL domain containing 2)
- PHLDB2 (pleckstrin homology like domain family B member 2)
- HNRNPU (heterogeneous nuclear ribonucleoprotein U)
- ACTG1 (actin gamma 1)
- POTEF (POTE ankyrin domain family member F)
- XRCC6 (X-ray repair cross complementing 6)
- ZFAND3 (zinc finger AN1-type containing 3)
- FNDC3B (fibronectin type III domain containing 3B)
- IFI6 (interferon alpha inducible protein 6)
- ADAR (adenosine deaminase RNA specific)
- SMAD3 (SMAD family member 3)
- TM4SF1 (transmembrane 4 L six family member 1)
- APLP2 (amyloid beta precursor like protein 2)
- TIPARP (TCDD inducible poly(ADP-ribose) polymerase)
- BZW1 (basic leucine zipper and W2 domains 1)
- SFPQ (splicing factor proline and glutamine rich)
- PITPNC1 (phosphatidylinositol transfer protein cytoplasmic 1)
- TFPI2 (tissue factor pathway inhibitor 2)
- NR4A3 (nuclear receptor subfamily 4 group A member 3)
- TRIP12 (thyroid hormone receptor interactor 12)
- EXOC4 (exocyst complex component 4)
- EIF2AK2 (eukaryotic translation initiation factor 2 alpha kinase 2)
- PMEPA1 (prostate transmembrane protein, androgen induced 1)
- SMURF2 (SMAD specific E3 ubiquitin protein ligase 2)
- CANX (calnexin)
- PPP1R15A (protein phosphatase 1 regulatory subunit 15A)
- HDLBP (high density lipoprotein binding protein)
- RPL4 (ribosomal protein L4)
- ZSWIM6 (zinc finger SWIM-type containing 6)
- EEF1G (eukaryotic translation elongation factor 1 gamma)
- SIK3 (SIK family kinase 3)

Decreased expression (100):
- GAPDH (glyceraldehyde-3-phosphate dehydrogenase)
- PABPC1 (poly(A) binding protein cytoplasmic 1)
- PFN1 (profilin 1)
- ZCCHC7 (zinc finger CCHC-type containing 7)
- RSF1 (remodeling and spacing factor 1)
- BBX (BBX high mobility group box domain containing)
- WSB1 (WD repeat and SOCS box containing 1)
- RAD51B (RAD51 paralog B)
- UBE2H (ubiquitin conjugating enzyme E2 H)
- WASF2 (WASP family member 2)
- PHIP (PHIP subunit of CUL4-Ring ligase complex)
- CAPZA1 (capping actin protein of muscle Z-line subunit alpha 1)
- TMEM165 (transmembrane protein 165)
- RBPJ (recombination signal binding protein for immunoglobulin kappa J region)
- IGF2 (insulin like growth factor 2)
- ZBTB20 (zinc finger and BTB domain containing 20)
- EGR1 (early growth response 1)
- TOP2A (DNA topoisomerase II alpha)
- HMGA1 (high mobility group AT-hook 1)
- SEPTIN7 (septin 7)
- PCBP2 (poly(rC) binding protein 2)
- RICTOR (RPTOR independent companion of MTOR complex 2)
- LUC7L3 (LUC7 like 3 pre-mRNA splicing factor)
- TFG (trafficking from ER to golgi regulator)
- AP3B1 (adaptor related protein complex 3 subunit beta 1)
- KMT2E (lysine methyltransferase 2E (inactive))
- MON2 (MON2 regulator of endosome-to-Golgi trafficking)
- SRSF11 (serine and arginine rich splicing factor 11)
- ZNF292 (zinc finger protein 292)
- ARID2 (AT-rich interaction domain 2)
- SCAF11 (SR-related CTD associated factor 11)
- PPP2R5E (protein phosphatase 2 regulatory subunit B'epsilon)
- ANKRD12 (ankyrin repeat domain 12)
- ZMYND8 (zinc finger MYND-type containing 8)
- ACBD3 (acyl-CoA binding domain containing 3)
- N4BP2L2 (NEDD4 binding protein 2 like 2)
- KDM4B (lysine demethylase 4B)
- LMAN1 (lectin, mannose binding 1)
- SHANK2 (SH3 and multiple ankyrin repeat domains 2)
- PNISR (PNN interacting serine and arginine rich protein)
- ZMYM2 (zinc finger MYM-type containing 2)
- SBF2 (SET binding factor 2)
- CAMTA1 (calmodulin binding transcription activator 1)
- PHF21A (PHD finger protein 21A)
- TRPC4AP (transient receptor potential cation channel subfamily C member 4 associated protein)
- HSPA5 (heat shock protein family A (Hsp70) member 5)
- FTL (ferritin light chain)
- KMT2A (lysine methyltransferase 2A)
- RPL35A (ribosomal protein L35a)
- ADNP (activity dependent neuroprotector homeobox)
- TAF1D (TATA-box binding protein associated factor, RNA polymerase I subunit D)
- KMT2C (lysine methyltransferase 2C)
- SETD5 (SET domain containing 5)
- MAP1LC3B (microtubule associated protein 1 light chain 3 beta)
- FOXJ3 (forkhead box J3)
- ATXN2 (ataxin 2)
- BIRC6 (baculoviral IAP repeat containing 6)
- H1-0 (H1.0 linker histone)
- ZFP64 (ZFP64 zinc finger protein)
- RAB1A (RAB1A, member RAS oncogene family)
- NCOR1 (nuclear receptor corepressor 1)
- MIS18BP1 (MIS18 binding protein 1)
- PPHLN1 (periphilin 1)
- PIK3C2A (phosphatidylinositol-4-phosphate 3-kinase catalytic subunit type 2 alpha)
- CBFA2T2 (CBFA2/RUNX1 partner transcriptional co-repressor 2)
- COG5 (component of oligomeric golgi complex 5)
- DCAF10 (DDB1 and CUL4 associated factor 10)
- AKAP9 (A-kinase anchoring protein 9)
- NUCKS1 (nuclear casein kinase and cyclin dependent kinase substrate 1)
- CDK19 (cyclin dependent kinase 19)
- ANKRD36 (ankyrin repeat domain 36)
- ATP5F1B (ATP synthase F1 subunit beta)
- BABAM2 (BRISC and BRCA1 A complex member 2)
- NKTR (natural killer cell triggering receptor)
- PRKRIP1 (PRKR interacting protein 1)
- MAP3K2 (mitogen-activated protein kinase kinase kinase 2)
- RNF38 (ring finger protein 38)
- TAB2 (TGF-beta activated kinase 1 (MAP3K7) binding protein 2)
- KDM3A (lysine demethylase 3A)
- ATN1 (atrophin 1)
- EIF2AK3 (eukaryotic translation initiation factor 2 alpha kinase 3)
- PTMA (prothymosin alpha)
- RB1CC1 (RB1 inducible coiled-coil 1)
- RPS15 (ribosomal protein S15)
- BAZ2A (bromodomain adjacent to zinc finger domain 2A)
- CCNI (cyclin I)
- DCAF7 (DDB1 and CUL4 associated factor 7)
- FMN1 (formin 1)
- PCLO (piccolo presynaptic cytomatrix protein)
- SRRM1 (serine and arginine repetitive matrix 1)
- TNRC6B (trinucleotide repeat containing adaptor 6B)
- GGNBP2 (gametogenetin binding protein 2)
- WDPCP (WD repeat containing planar cell polarity effector)
- PHF20 (PHD finger protein 20)
- PPDPF (pancreatic progenitor cell differentiation and proliferation factor)
- RPS21 (ribosomal protein S21)
- ARID4B (AT-rich interaction domain 4B)
- SMAD5 (SMAD family member 5)
- DCUN1D4 (defective in cullin neddylation 1 domain containing 4)
- IKBIP (IKBKB interacting protein)
